Set: CPC006 HEC108 6H-manumycin a-10.0
Species: Homo sapiens
Database: Enrichr library LINCS L1000 Chem Pert
Set type: genes differentially expressed after treatment with a drug or compound
Resource: https://clue.io/

Up-regulated or higher (54):
AFF1 AMOT APEH ARID1A ASIC2 ATAD2 ATF7IP2 B9D2 BBIP1 BSPRY C2CD5 C6orf62 CACNA1I CAPN10 CAV2 CCDC91 CDC14A CDHR1 CEP72 CNNM3 CTBP2 CTRB2 DICER1 DNAJC6 DNASE2
FPGS GNRHR GPR22 GRM4 H2AC11 HADHA HEMK1 HFE HLTF HSP90B1 HSPH1 JAK2 KIDINS220 LETM1 LHX1 OGFRL1 PHGDH PPP1CC PRELP PROM1 PTGDR PTK2B PTMA RRN3 SYNGR3
TADA3 TIMCC WWOX ZNF586

Down-regulated or lower (25):
CRYZ LINC01565 DSP CLINT1 ARFIP1 KIF18B DUSP1 ARHGAP35 COLGALT2 CAPN6 GAP43 ZNF821 PIK3R3 INF2 CCDC40 ATP9A BABAM2 ASF1A CHD3 OXCT1 ELK4 GNL3L CDC42BPA B4GALT7 CNPPD1
